# UNC5D

Organism: Homo sapiens
Source: CM4AI KOLF21J CRISPRi Gene Perturbation Atlas, Harmonizome

Up-regulated genes (245):
ABHD16B, ACRBP, ACSM1, ADGRV1, ADRB3, AFG3L2, AFM, AGAP2, AGT, ALG2, ANGPTL6, ANKRD55, ANXA2R, APOB, APOL1, ARHGAP1, ASB15, ASCL3, ASIC3, ASTL, ATOH8, ATP5MGL, ATP6V0D1, ATP7A, BBIP1,
BDKRB2, BHLHE40, BLOC1S5, BNIP5, BOK, BRDT, BSND, C11orf87, C13orf46, C19orf81, C3AR1, C6orf118, C8orf74, C9, CA7, CACNG1, CCDC9B, CCNE2, CD33, CD48, CELF3, CES4A, CFAP141, CFAP45, CHIT1,
CHRM4, CHRNG, CLEC6A, CLIP4, CNGA3, COLEC10, CXCL1, CXCR5, CYP26A1, CYP2C19, CYP2D6, DGCR6, DKK3, DLK2, DNAAF1, DNAH12, DNAH2, DNAJC27, DOCK5, DPPA3, DPY19L3, DUSP15, ELF4, EML2, EPHA10,
EPX, ETNK1, ETV7, EVI2A, F5, FAM133B, FAM167A, FAM177A1, FAM209B, FAM240B, FAM240C, FBXO45, FGF6, FOXD1, FOXG1, FOXI2, FUZ, GABRA4, GAD1, GALNT3, GALR2, GCM1, GGN, GGT6, GJB7,
GLYATL1B, GNG13, GOLGA8M, GPR132, GPR55, GPRC5A, GPRC5D, GPRC6A, GSTA4, GSTK1, GUCY2F, H3-7, HAPLN2, HECTD1, HLA-DQB2, HMGA2, INA, INSIG2, IQCM, IRAG2, ISL2, ITGB2, ITGB6, JPH2, JUNB,
KCNA5, KCND3, KCNE2, KIF5A, KLF17, LCNL1, LHX5, LRRC56, LRRIQ3, LTB4R2, LTV1, MAGEA12, MAGED4, MARCOL, MCHR2, MID2, MPIG6B, MRGPRE, MSRA, MT1A, MYO1G, MYOM3, MZB1, NAXD, NBN,
NDP, NLN, NPIPB9, OCM, ODAPH, OR14A2, OXER1, PAGE4, PAX8, PCDH8, PCDHGB1, PDE6A, PENK, PFAS, PHACTR2, PHF11, PLCZ1, POGK, POMT1, PPBP, PRAP1, PROC, PRR12, PRR4, PRSS54,
PTGDR, PTH2, PTPRQ, PYCR3, RAB3A, RAD9B, RAI2, RCOR2, ROPN1, RPL3L, RPP40, RRAD, RTL9, SAP25, SCLY, SDR9C7, SEC22C, SERPINA11, SERTM2, SFTA2, SHISA8, SHQ1, SLC22A6, SLC22A7, SLC26A4,
SLC35G5, SLC39A10, SLC46A2, SLC6A18, SMIM31, SMOC2, SND1, SOWAHA, SPARC, SPATS1, SPATS2, SPEGNB, SRL, STX12, SYCP2, SYNCRIP, SYT5, TAF7L, TBATA, TBC1D28, TBX1, TDG, TEKT5, TENM3, TEX36,
TLR4, TMEM135, TMEM88, TMPO, TONSL, TPBG, TRIM55, TRPA1, TSPAN1, TTC16, TTLL10, TXNDC8, UGT2A1, VSIG10, WDR44, ZAN, ZBTB16, ZIC4, ZNF3, ZNF366
